Organism: Homo sapiens
Source: CM4AI KOLF21J CRISPRi Gene Perturbation Atlas, Harmonizome

Up-regulated genes (237):
A4GNT, ABCA4, ABCA8, ABCC12, ABLIM3, ACE2, ACP4, ACVRL1, ADAM21, ALLC, ALS2CL, ANGPTL3, ANKRD30B, AOC3, ARHGEF19, ARHGEF25, ARHGEF26, ATP6V0D2, ATXN3, AURKB, AZGP1, B4GALT1, BBS10, BTC, C10orf143,
C1orf105, C1QTNF9B, C8orf48, CARD6, CBX4, CBX8, CCDC177, CCDC42, CCL15, CCL25, CD34, CETP, CFAP52, CHRNA10, CIB4, CIMIP3, CLASP1, CLCNKA, CLEC4C, CLEC7A, CMBL, CMPK2, CNTF, CNTNAP3, COMMD5,
COX7B2, CPLANE2, CPNE1, CRACDL, CT55, CTAGE4, CTXND1, CUL3, DAP, DAPL1, DCTN3, DDC, DLX3, DLX4, DNAJC14, DPCD, DRC5, EBF2, EIF2AK1, ERVV-2, ESR1, FAM43B, FAM81B, FAM86B1, FBXO40,
FBXO47, FCN1, FGF16, FGF9, FNDC7, FOXR1, GAB3, GABRR3, GAD2, GADD45GIP1, GAS2L1, GATA6, GFAP, GGTA1, GIP, GJC2, GJD3, GLYATL1, GOLGA1, GOLGA8H, GOLGA8J, GOLGA8O, GPR26, GPR6, GPR75,
GPR85, GRIN3A, GUCY1A1, GUCY2F, HENMT1, HHLA2, HIKESHI, HPX, IFNE, IL1R1, IL1R2, INHA, IRF7, KCNA3, KCNF1, KCNJ13, KCNMB3, KCNS1, KLK14, KRT86, LCN1, LGALS14, LHX6, LMOD3, LOC102724877,
LOC124900192, LONRF3, LRRD1, LST1, LUZP4, LY6G6C, LYL1, MAP3K14, MLANA, MS4A4E, MS4A6E, MTCL2, MUC22, NLRP3, NLRP5, NOXO1, NPFF, NPIPA9, NPR3, NR2F1, NT5C2, NWD2, OPHN1, OPRL1, OTOR,
PALLD, PAPOLB, PCGF6, PDE4B, PFAS, PHOSPHO1, PLEKHJ1, PLET1, PLG, POLR2A, PPY, PRB3, PRPH, PRSS55, PTGER1, PTGS2, QRFP, RANBP3L, RASGRF1, RAX, RELT, REM2, RFFL, RGPD3, RHAG,
RIMBP2, RNASEK, ROR2, RRAD, RSPO3, RXFP2, S100A1, S100A6, SERPINA11, SERPINA5, SERTM2, SFTPD, SLA2, SLC10A3, SLC14A2, SLC22A13, SLC22A8, SLC25A41, SLC30A2, SOSTDC1, SP140, SPC24, SPHK2, SPRR2D, SPTA1,
SRPX2, SSTR1, STAT6, SYNGR4, TAF6L, TAS2R41, TBC1D10C, TBC1D9, TCEA3, TCEAL9, TFF3, TGM4, TIMM21, TM4SF20, TMEM213, TMEM216, TNFRSF11B, TNR, TOX4, TRIM15, TRPM5, TRPV2, TSNAXIP1, TTLL1, TTLL10,
UBE2C, UBQLN3, UNC45B, VPS35L, VWA7, WDR64, WTIP, ZAP70, ZNF101, ZNF436, ZNF777, ZNF99

Silenced gene: ZNF410
